# NAE1

Organism: Homo sapiens
Source: CM4AI KOLF21J CRISPRi Gene Perturbation Atlas, Harmonizome

Up-regulated genes (547):
ABCB9 ABCC3 ABCG2 ACSBG1 ACTG2 ADAD2 ADAM23 ADAM7 ADAMTS1 ADAMTS16 ADAMTS20 ADAMTS6 ADAMTSL2 ADD3 ADGRF4 ADSS2 AFMID AGBL5 AKAP1 AKR1C1 AKR1C2 AKR1C3 ALDOB ALOX15B AMPD3
ANKS1B ANO3 ANO6 ANP32B ANXA2R AP1G1 AP1M1 APOL1 APP AR ARL14EPL ARL15 ARPC5L ARRB1 ASPH ATP5MC1 B4GALT6 BAAT BBX BCL2L14 BFSP2 BHLHE40 BICD1 BMP5 BNIP3
BNIP3L BOLA3 BRAT1 BSX BTNL2 BTNL9 C11orf86 C17orf78 CA3 CA5A CALM1 CAP1 CARD6 CCBE1 CCDC141 CCDC171 CCNE1 CD300LG CD93 CDC14B CDH6 CELA3A CEP112 CFAP184 CFAP96
CHODL CHRNA10 CHST9 CHSY3 CIMIP2B CKAP2L CLC CLEC2B CMBL CMPK2 CMTM7 CNTNAP2 CNTRL COL3A1 COL4A5 COLQ CORO2A COX5B CPXM2 CREB3L3 CRISPLD1 CRYBB1 CRYBB3 CSF3R CTAG2
CTDSPL CYB5R4 CYP51A1 DBX2 DCAF12L1 DDT DEFA5 DHX29 DKK4 DLG2 DLGAP2 DOK7 DPH3 DPYD DRC1 DSCAM DST DTWD2 DUSP5 ECSCR EDN1 EDNRB EEIG2 EFEMP1 EGF
EIF3F EIF4A3 EIF5B EML4 ENO1 ENO4 ENPP1 EOMES EPHA6 EPX ERAP2 EREG ERICH2 ERICH6B ERO1B ETFBKMT ETNK1 EXD1 EXOC1L EXTL1 F2 FABP5 FAM111A FAM162A FAM186A
FAM9B FARP2 FAXC FCHO2 FDFT1 FGF6 FLI1 FMN1 FN1 FOXE1 FOXG1 FOXK2 FREM1 FTH1 FTL FXYD3 FYN GAL GBE1 GCLM GCM1 GDF9 GJA1 GJA3 GLIPR1L2
GMDS GMPR GNB4 GNG11 GNG2 GNGT1 GOLGA4 GOLGA6B GOLGA6L7 GPI GPR149 GPR26 GPR37 GPR55 GPR68 GPR75 GPT2 GRAMD1A GREP1 GSKIP GSR GSTO1 GSTP1 H4C1 HCLS1
HERC3 HHATL HINT1 HMG20B HMGCS1 HTATIP2 HTR2B HTRA4 IARS2 IFT25 IGF1R IL15 IL1RAPL1 IL20RA IL33 IQGAP2 IQSEC2 IRS4 ITIH2 ITPRID1 JARID2 KCNA2 KCNK5 KCNMB1 KDM6A
KHDC3L KLHDC4 KLHL24 KLHL7 KLLN KRT17 KRT18 LARGE1 LDB2 LDHA LGALS12 LGMN LIMA1 LIMCH1 LIPA LOC124906010 LPAR1 LPAR6 LRAT LRFN5 LRP1B LRRC19 LRRC28 LRRC4C LRRTM1
LST1 LTV1 LYPLAL1 MAFG MAG MAML2 MAML3 MAN1A1 MAN1A2 MAP2K1 MAP2K5 MAP3K19 MAP4 MAP9 MAPKAP1 MARCHF3 MAST2 MAST4 MB21D2 MBOAT1 MBOAT7 MCC ME1 MGAT4D MGP
MGRN1 MICALL1 MID1 MKNK1 MLEC MLF1 MORN5 MPP4 MRPL49 MS4A15 MTTP MUC3A MYCT1 MYL9 MYOC MYOM3 NAA11 NANS NAV3 NCALD NCKAP1 NFAT5 NFKB1 NHLRC1 NIPA1
NLGN1 NOBOX NODAL NOTCH4 NOTUM NPAP1 NQO1 NR5A2 NRG1 NRXN3 NSUN2 NT5C2 OAS1 OR2AJ1 OR2L2 OR52A5 OR56A4 OR5H6 ORC3 OTP OTULIN OVOL3 OXT P2RY2 PABPC1L
PAK1 PAM PARP9 PAX8 PCDHA3 PCNX2 PCSK7 PDCL2 PDE6C PDK1 PDPK1 PEG10 PEX3 PEX5L PGK1 PGM1 PGR PIAS2 PITPNC1 PKHD1 PKIB PKM PKN2 PKP1 PLAAT2
PLCB4 PLEK2 PLEKHA5 PLOD2 PLPP4 POF1B POFUT1 POGZ POLR3C POM121C POMP PPFIA1 PPFIA4 PPFIBP2 PPY PRDX1 PRDX6 PRELID2 PREX2 PRKD1 PROX1 PRR18 PRRT1B PSG9 PSMD2
PSMG4 PSTPIP1 PTMS PTPRB PTPRQ PTTG1 PUM3 PYGL QTMAN RAB7B RACGAP1 RALGAPB RALYL RAPSN RARS2 RASAL2 RBM7 RBMS2 RBMS3 RCL1 RFPL1 RFX8 RGMB RGS11 RGS17
RHBDD2 RHEB RIBC2 RIGI RNASE9 RNF123 RNF149 RNF212B RPL39L RPL3L RPS20 RSBN1 RSPH10B2 RSU1 RTL5 RUNX1 RUNX1T1 S100A10 SAA2 SALL3 SAMM50 SC5D SCN9A SEC11C SEC24D
SELENOF SEMA3C SEMA6A SEMA7A SERINC5 SESN3 SFRP2 SGCZ SGPP2 SH3RF1 SHTN1 SLC17A8 SLC22A9 SLC25A14 SLC2A1 SLC2A13 SLC2A14 SLC37A2 SLC39A8 SLC5A9 SLC7A10 SLC7A11 SLC7A13 SLC9A9 SLCO3A1
SLK SMIM41 SNTN SNX31 SNX9 SOD1 SOFU1 SOS1 SP6 SPANXB1 SPART SPATA16 SPATC1L SPDYE6 SQLE SRBD1 SRGAP1 SSTR1 SSTR5 ST6GAL1 STEAP1B STON2 STPG3 STRN STX4
SUCLA2 SUDS3 SYCP1 SYNPO2 SYPL1 SYT1 TAF5L TBC1D17 TBC1D2 TBC1D30 TBCA TBL1XR1 TBX3 TCAF1 TCAIM TCP11 TDP1 TEKT2 TENM2 THAP5 THSD1 THTPA TIGD1 TIMM10B TM4SF19
TMEM232 TMEM248 TMEM255A TNC TNFRSF21 TNFSF4 TPD52 TRIM14 TRIM23 TRIM69 TRPS1 TSPAN9 TTN TUBA1C TUBA3D TUBB2A TUBB2B TXN TXNRD1 TYMS UNC5B UNC93A UPRT USP12 USP32
VCAN VSIG10 VSNL1 VTCN1 WDR45B WDR93 WNT16 WNT7B WSB1 XIRP2 ZBED6 ZDHHC14 ZFPM2 ZIC3 ZNF277 ZNF292 ZNF418 ZNF557 ZNF560 ZNF695 ZNF83 ZNG1E
